Gene list: BRD-A62326914_paroxetine_VCAP_24.0_h_10.0_um
Species: Homo sapiens
Database: Harmonizome dataset LINCS L1000 CMAP Signatures of Differentially Expressed Genes for Small Molecules
Set type: small molecule perturbation
Association: gene-small molecule associations by differential expression of gene following small molecule perturbation
Measurement: gene expression by L1000 assay

Increased expression (68):
1060P11.3, ACLY, ACOT9, ACSL3, AGR2, ALDH1A3, ANPEP, APOD, ATF5, AZGP1, BIK, CFB, CUX2, CYP1A1, CYP1B1, DSP, DUSP4, ELOVL5, ETNK1, FABP7, FASN, GLRX, HBEGF, HES1, HGD,
HMGCS1, HOMER2, HSPA2, IDI1, IL1R1, INSIG1, ISG20, KDELR3, KLK2, KLK3, KRT8, KRT81, LDLR, LTF, MAGED1, MCF2L, MSMB, MUC5B, NAT1, NFKBIA, NKX3-1, NPY, ORMDL2, PENK, PMEPA1,
POLD4, PRKCD, RAB4A, RBP4, RETREG1, SC5D, SCD, SCGB1D2, SEC14L2, SERPINA3, SLC26A2, SLC35F2, SLC5A6, SPDEF, SYNGR2, SYNM, TFF1, TSPAN1

Decreased expression (109):
ITGB3BP, MKI67, NASP, CDC25A, MELK, CCND2, CXCL13, PRKDC, GNG12, MYC, PLK2, LIG1, FANCG, EPAS1, GAS1, SNX10, ATAD2, ORC6, PSIP1, KIF2C, MCM4, EZH2, LAPTM4B, BRCA1, CCNB2,
MCM5, RAD51AP1, FOXM1, CDC7, CENPF, MYBL2, RFC5, RAI14, DTL, CEP55, TSPAN12, MAD2L1, ZWINT, SERPINE2, DLGAP5, RGS5, GINS1, KIF11, ARHGAP29, SPINK1, MEIS1, ENPP2, PRIM1, KNTC1, SRSF7,
NUSAP1, HMGB2, POLE2, FEN1, KIF15, CDCA4, RRM2, IGFBP3, NCAPG2, MCM6, IGL, MYBL1, LMNB1, WNT5A, TFPI, CCNE2, TRIB1, CDK1, RCAN2, HLA-DQB1, GABRE, ADGRF5, TMPO, RPA2, NAMPT,
GINS2, GGH, CDC45, PLK4, CHEK2, GRB10, FANCI, PCNA, ESPL1, THY1, DSCC1, RFC4, OXCT1, EXO1, RRM1, TRIP13, PRAME, TDO2, PTTG1, CAV1, CD200, NETO2, MCM2, KIF4A, CENPU,
LDHB, BCHE, TSPAN4, SMC2, MTHFD1, CCNA2, HOPX, SRGN, TYMS
